# Dapagliflozin_NCI-H2030

Organism: Homo sapiens
Source: Harmonizome dataset Tahoe Therapeutics Tahoe 100M Perturbation Atlas
Set type: drug perturbation
Association: gene-drug perturbation associations by differential expression of gene following drug perturbation
Measurement: gene expression by RNA-seq

Dapagliflozin perturbation in NCI-H2030 cell line (Tahoe Therapeutics)

Increased expression (100):
FTH1 PDE4D ERO1A EEF2 PLOD2 SAMD4A IGFBP3 ZFAND3 FNDC3B DOCK4 GPRC5A TPM3 SMOC1 HSP90AB1 FMNL2 DOCK5 MACF1 ELL2 TBC1D8 HIVEP2 COPA RICTOR PITPNC1 SOD2 CMIP
PTK2 MYH9 SIPA1L1 CRIM1 AKAP12 APP FLNA BNIP3L P4HB LPP MSN UBASH3B CFLAR ITGB1 SFTPA2 SPTBN1 WAC PDLIM5 MCL1 PLEC UBR5 ARHGAP26 ANKRD11 KTN1 STAT3
GLG1 ZSWIM6 ASPH TAF15 PM20D1 SRGAP1 CALR NFAT5 ATXN1 TRIO GBE1 POTEF PPP3CA SVIL PSMD14 FAM107B THSD4 SLC2A3 ARIH1 ACTN1 PYGL EGFR CALU MKLN1 AKAP13
BIRC6 CTNNA1 CCNL1 PTPRM ACTR3 FLNB MRTFA AGAP1 BRD2 PARD3 MYO1E RERE HYOU1 ADAM17 JMJD1C SMAD3 UTRN DST RAB1A SHANK2 APLP2 PDIA6 NUMB NCKAP1 KMT2E

Decreased expression (100):
- HSP90AA1 (heat shock protein 90 alpha family class A member 1)
- MT2A (metallothionein 2A)
- TMSB10 (thymosin beta 10)
- FTL (ferritin light chain)
- TXNRD1 (thioredoxin reductase 1)
- HSPA5 (heat shock protein family A (Hsp70) member 5)
- PABPC1 (poly(A) binding protein cytoplasmic 1)
- CYP1B1 (cytochrome P450 family 1 subfamily B member 1)
- RPL23 (ribosomal protein L23)
- VIM (vimentin)
- TFPI2 (tissue factor pathway inhibitor 2)
- RPLP1 (ribosomal protein lateral stalk subunit P1)
- RPS21 (ribosomal protein S21)
- IGF2 (insulin like growth factor 2)
- EIF1 (eukaryotic translation initiation factor 1)
- TM4SF1 (transmembrane 4 L six family member 1)
- SLC38A2 (solute carrier family 38 member 2)
- PTMA (prothymosin alpha)
- ACTG1 (actin gamma 1)
- NRG1 (neuregulin 1)
- BICC1 (BicC family RNA binding protein 1)
- RAD21 (RAD21 cohesin complex component)
- CAVIN1 (caveolae associated protein 1)
- RPL35A (ribosomal protein L35a)
- LOC102724023 (glutamine amidotransferase class 1 domain containing 3B)
- RPL30 (ribosomal protein L30)
- RPS19 (ribosomal protein S19)
- SEMA3A (semaphorin 3A)
- NQO1 (NAD(P)H quinone dehydrogenase 1)
- IER3 (immediate early response 3)
- RPL36 (ribosomal protein L36)
- ZNF804A (zinc finger protein 804A)
- BIRC3 (baculoviral IAP repeat containing 3)
- PTP4A1 (protein tyrosine phosphatase 4A1)
- RPS29 (ribosomal protein S29)
- TUBB (tubulin beta class I)
- HSP90B1 (heat shock protein 90 beta family member 1)
- RPLP0 (ribosomal protein lateral stalk subunit P0)
- HDAC9 (histone deacetylase 9)
- RPL19 (ribosomal protein L19)
- RACK1 (receptor for activated C kinase 1)
- ATP5F1B (ATP synthase F1 subunit beta)
- COXFA4L3 (cytochrome c oxidase associated subunit FA4L3)
- VDAC1 (voltage dependent anion channel 1)
- HMGB1 (high mobility group box 1)
- GAPDH (glyceraldehyde-3-phosphate dehydrogenase)
- RPS12 (ribosomal protein S12)
- KPNB1 (karyopherin subunit beta 1)
- AK1 (adenylate kinase 1)
- MYL12B (myosin light chain 12B)
- HMGA1 (high mobility group AT-hook 1)
- DDX5 (DEAD-box helicase 5)
- NCOA7 (nuclear receptor coactivator 7)
- EIF5B (eukaryotic translation initiation factor 5B)
- ATP5F1E (ATP synthase F1 subunit epsilon)
- RPS8 (ribosomal protein S8)
- SMC4 (structural maintenance of chromosomes 4)
- RPL38 (ribosomal protein L38)
- RPS20 (ribosomal protein S20)
- BLTP2 (bridge-like lipid transfer protein family member 2)
- GNAS (GNAS complex locus)
- RPL4 (ribosomal protein L4)
- SLC7A11 (solute carrier family 7 member 11)
- RPLP2 (ribosomal protein lateral stalk subunit P2)
- RPL26 (ribosomal protein L26)
- ECT2 (epithelial cell transforming 2)
- NME2 (NME/NM23 nucleoside diphosphate kinase 2)
- S100A11 (S100 calcium binding protein A11)
- TFRC (transferrin receptor)
- UBB (ubiquitin B)
- NPR2 (natriuretic peptide receptor 2)
- PA2G4 (proliferation-associated 2G4)
- LDHA (lactate dehydrogenase A)
- GNAI1 (G protein subunit alpha i1)
- RSL1D1 (ribosomal L1 domain containing 1)
- TAF1D (TATA-box binding protein associated factor, RNA polymerase I subunit D)
- RPL12 (ribosomal protein L12)
- MYL12A (myosin light chain 12A)
- WWOX (WW domain containing oxidoreductase)
- KHDRBS1 (KH RNA binding domain containing, signal transduction associated 1)
- RPL37 (ribosomal protein L37)
- RPL9 (ribosomal protein L9)
- CENPE (centromere protein E)
- PSMA7 (proteasome 20S subunit alpha 7)
- RPL32 (ribosomal protein L32)
- RPS24 (ribosomal protein S24)
- EIF3J (eukaryotic translation initiation factor 3 subunit J)
- GNL3 (G protein nucleolar 3)
- WDR35 (WD repeat domain 35)
- CENPF (centromere protein F)
- RPL37A (ribosomal protein L37a)
- KHSRP (KH-type splicing regulatory protein)
- RPL17-C18orf32 (RPL17-C18orf32 readthrough)
- CHD9 (chromodomain helicase DNA binding protein 9)
- TMEM87A (transmembrane protein 87A)
- EGR1 (early growth response 1)
- ZC3H15 (zinc finger CCCH-type containing 15)
- RBM39 (RNA binding motif protein 39)
- SSB (small RNA binding exonuclease protection factor La)
- KLF6 (KLF transcription factor 6)
